Set: AURKA knockdown 96h HEPG2
Species: Homo sapiens
Database: Enrichr library L1000 Kinase and GPCR Perturbations
Set type: genes differentially expressed after knockdown, knockout, mutation or overexpression of the named gene
Resource: https://clue.io/

Up-regulated or higher (300):
ADAM23, ADAM5, ADNP2, ADORA1, AMN, APBA1, APBB3, AQR, ARL15, ARNT, ARR3, ASCL3, ASMTL-AS1, ATF7, ATP6V0A2, ATXN8OS, B3GALT5, BICRA, BPY2, BRD7P3, BTNL3, BTRC, C22orf46P, C2CD2L, C3orf36,
C5AR2, CA7, CACNA1F, CAMK2A, CASP10, CBX2, CCKAR, CCL25, CDH20, CDK5R1, CDKL1, CEACAM4, CEP41, CFAP70, CFAP74, CHST5, COPA, CPLANE2, CREB3L1, CREBBP, CRHR1, CTRL, CYP11B2, DAB1, DDX49,
DGCR5, DISC1, DKFZP434C153, DMC1, DNAH3, DNAI4, DRD2, E2F4, EFCAB6, EFR3B, ELK1, EMX1, EPB41L4A-DT, EPB41L5, ESRRA, FAIM2, FAM204A, FFAR3, FGF21, FLJ11710, FOSL2, FRK, FRMD4A, G6PC2, GABRA4,
GARNL3, GDAP2, GGA2, GJA8, GLI1, GLP1R, GNAQ, GNAT3, GNGT1, GNRHR, GOLGA6A, GPLD1, GPR12, GPR157, GPR75, GPRC5D, GPX5, GRIK4, GRIN2A, GRIN2B, GRIN2C, GTPBP1, GUCA2B, GUCY1A2, GUCY2C,
HCG4B, HCG9, HCN4, HCRTR2, HNF4G, HOXA3, HS3ST3B1, HSPA12A, HTR5A, HYDIN, ICOSLG, IFNA6, IL19, IMPG1, INE1, IRS4, ITFG1, KALRN, KATNIP, KCNA2, KCNB2, KCNH4, KCNIP1, KCNJ5, KCNK7,
KDM4A, KIAA0509, KIF17, KIF25-AS1, KIF2A, KIR2DL4, KIR2DS4, KLF8, KMT2D, KRT19P2, KRT38, KRT83, LHCGR, LIMS3, LOC100093698, LOC100131510, LOC100287483, LOC100507284, LOC441601, LOC646934, LOC730227, LOXL1, LRIT1, LRRC37BP1, LRRC8B,
MAGOH2P, MAN1A2, MAP7, MAPK8, MAPK8IP3, MC2R, MEF2D, MGAT3, MGAT5, MMP26, MTHFSD, MTMR10, MTNR1A, MYH7B, NCAPH2, NCOR2, NCR2, NEMF, NENF, NEURL1, NEUROG1, NF1, NHERF4, NHLH1, NOL12,
NPHP1, NPY4R, NR2C1, NXPH4, OCLM, ONECUT1, OR12D2, OR2J2, OR7C1, OR7E19P, OR7E24, OSBPL7, PAX3, PCDHB1, PCNX2, PCSK6, PDE1B, PDE6A, PDPR, PEX1, PHF24, PIK3C3, PLAAT2, PMFBP1, PNPLA2,
PPARD, PPP5C, PROP1, PRPH2, PRY, PSG1, PTK2B, PVT1, QSER1, RAB40AL, RAD52, RAPGEF1, RASGRF1, RBM48, RBMY2FP, RFX3, RGS6, RHO, RHPN1-AS1, RLBP1, RNF185, RORB, RPL18, RPL23AP53, RPS14,
RRH, RUNX2, RXRB, S1PR2, SAMD4B, SCAND2P, SEMA6D, SHC3, SIK2, SIM1, SIPA1L3, SIRT4, SLC39A9, SLC4A5, SLC6A9, SLC9A3, SNPH, SNX29, SP2, SP4, SPIDR, SPIN2A, SPINT3, SPN, SPTBN4,
STAT2, STRN, SUPT7L, TACR1, TAF7L, TAPT1, TAS2R13, TAS2R14, TAS2R16, TAS2R7, TBC1D22A, TBR1, TBX10, TBX5, TBXA2R, TCL6, TECTA, TET3, TIMM44, TNFRSF13B, TNR, TPPP, TPSG1, TPT1, TRIP11,
TRPM1, TRPM6, TSC22D3, TSHZ2, TTC22, UBE3A, ULBP1, URB1, VWA7, WDR91, WNT2B, WRN, YTHDC2, YWHAH-AS1, ZBTB7A, ZFR, ZIC4, ZKSCAN5, ZKSCAN8, ZNF343, ZNF384, ZNF550, ZNF695, ZNF770, ZZEF1

Down-regulated or lower (300):
ABCB8, ABCC9, ABCD4, ABCF3, ACSL6, ACSM1, ACTB, ACTG1, ACTL6A, ACTR1B, ADAM3A, ADARB2, ADK, ADRA1A, ADRB1, AKAP4, ANKMY1, ANXA7, AOAH, APAF1, APC2, ARIH2, ASIC4, ASMT, ATP11A,
ATP1B4, ATP6V1D, BFSP2, BTBD7, BTF3P11, C13ORF41, CALM2, CAMK2G, CAMKK2, CAPN10, CCDC134, CD180, CD84, CDADC1, CDKN2D, CEMP1, CEP131, CEP250, CFL1, CHIA, CHRD, CHRNA4, CINP, CLDN9, CLN5,
CLTA, CMKLR1, CNDP2, CNNM3, COA1, COL19A1, CRACDL, CRYBG2, CSF2RA, CSTF3, CUL5, CYB561D2, CYP2A7P1, DALRD3, DCUN1D1, DDX23, DHRS7, DKFZP434A062, DNAJC8, DOK3, DUS2, DUSP13B, DYNLT3, EFNA2, ELOA2,
ELP6, ENTPD2, ENTR1, EPO, ERG, ERGIC3, ETV4, ETV7, EVI5, EVPL, EXOSC2, EXOSC7, EXTL1, FADD, FAM174C, FAM215A, FCN2, FHL3, FKBP15, FOXL1, FRS3, GCNT2, GDF11, GDF15, GET1,
GFRA2, GHSR, GLMN, GLRA1, GPR68, GRINA, GTF2A2, GTPBP8, GUCA1B, GUCY2F, H1-1, H2AC18, H4C13, H4C6, HCRT, HEMK1, HGFAC, HOXD12, HOXD9, HTR3B, HTR6, HTR7P1, HYAL3, IGHA1, IGHV5-78,
IL12RB1, IL2, IL27RA, INPP5E, IQSEC2, IRGC, ITGB5, ITPR3, JPH3, KLF12, KLRG1, KMT2A, KNOP1, KRI1, KRT8P12, KYAT1, LARS2, LCAT, LILRA1, LLPH, LOC100131532, LOC100294145, LOC57399, LPAL2, LRAT,
LRCH3, LSG1, LTN1, LYL1, MBIP, MCPH1, MED18, MIR622, MKRN3, MRPL57, MTHFR, MUSK, MYCNOS, MYH13, NACA2, NCKIPSD, NDST2, NDST3, NDUFAF5, NEDD8, NELFB, NIN, NLE1, NOP14-AS1, NRBP1,
NRL, NT5DC3, OCM2, OGG1, OLAH, OPRD1, OPRL1, OR10C1, OR7A17, PADI4, PAK2, PBRM1, PCBP3, PCDHA2, PCMT1, PCNA, PCYT1B, PDPK1, PGK2, PGM5, PIGO, PIK3R4, PIN1P1, PLA2G2F, PLCG1,
PMF1, POFUT2, POTEKP, POU3F4, PPIA, PPIAL4A, PPP1R2, PPP2R3C, PPP3CB, PRMT2, PRORP, PRSS50, PSMB5, PSMD13, PSMG1, PSPN, PTGER3, QTGAL, RAD54L2, RBBP9, RBM5, RCAN3, RCC1L, RECQL5, REM1,
RIPPLY3, RPL41, RPL7, RPLP0, RPS13, RPS18, RPS19, RPS24, RPS27A, RPS3A, RPS6, RRP7A, S100A5, S100G, SAMD4A, SARDH, SCCPDH, SCN5A, SEMG2, SENP3, SH3TC2, SHPK, SIGLEC8, SLC16A3, SLC39A1,
SNAPC4, SNED1, SNTB2, SOX14, SPRYD7, SSTR5, STAG2, STX2, SUMO2, SUN2, SURF1, SYNRG, TARBP2, TBL1Y, TCF3, TEDAR, TEX13A, THOC5, TMA16, TMC7, TNK2, TNS2, TRAPPC4, TRBV10-2, TRIM58,
TRMO, TRPC7, TSPAN2, TTC12, TUBG2, TUFM, TULP2, TUSC2, TXNDC9, UBA3, UBAP2, UBC, UBE2D1, UBE3C, UCN, VAX2, VIPR2, WDR62, WNT7A, WRAP53, XIAP, ZBTB7B, ZMYM3, ZNF467, ZNHIT3
